BRD-K37764012_PF-3758309_HT29_24_h_0.04_um
Homo sapiens, Harmonizome dataset LINCS L1000 CMAP Signatures of Differentially Expressed Genes for Small Molecules

Set type: small molecule perturbation
Association: gene-small molecule associations by differential expression of gene following small molecule perturbation
Measurement: gene expression by L1000 assay

Increased expression (69):
1060P11.3, ABCG2, ANKRD10, ATP6V1D, ATP9A, BBOF1, BCL2L1, CCN2, CD24, CD55, CDKN1A, CLPX, CTSA, CXCL13, DDX3Y, DSP, DUSP1, EFNA1, EIF1AY, EZR, FCGBP, FUCA1, GALC, GOLGA8H, GRN,
H1-2, H2AC6, H2BC12, H2BC12L, H2BC5, H2BC7, HLA-DQA1, HSPA1A, IFI27, IFI6, INHBB, ISG15, ITGA3, KRT18, LAMB3, LAMC2, MACF1, MET, MICAL2, MIR22HG, MVP, OPTN, P4HTM, PSENEN, QPCT,
RBKS, RPS4Y1, RRAD, RSAD2, SAT1, SCAND1, SDC4, SERPINB1, SLC22A4, TCTA, TICAM1, TNFRSF10B, TP53I3, TSPAN1, TUFT1, VCL, WDR45, WDTC1, XK

Decreased expression (105):
H4C3, NRN1, NEK2, SMC4, NR2F2, YKT6, CEP57, UBE2C, CENPA, BIRC5, CHEK2, BCAT1, COL6A2, STMN1, TCN1, POLE2, ZNF22, PIMREG, CEP55, CENPF, TPSAB1, AK4, GATA3, LBR, KIF20A,
ACSL1, CENPU, SRD5A1, PDZRN3, ENPP2, PIP, C2CD5, SCD5, SNX10, GAL, THAP11, ESRP1, PARP2, LMNB1, CXCL12, CHEK1, MTHFD1, GTSE1, DBF4, CDC6, TOP2A, PDGFRA, MYB, TMEM47, CCNA2,
RNH1, RCC1, NUCKS1, DHFR, SLC5A6, GLUL, CENPE, XIST, FOXM1, PAICS, AURKA, RFC2, NCAPG2, GPM6B, TMPO, TNC, MCM4, CHI3L1, IL7R, OIP5, RAD51AP1, IGFBP4, BUB1, KCNS3, RNF130,
TLR4, GINS2, DTL, ATF5, TWIST1, RHOBTB3, BARD1, SCGB2A2, KIF15, AUTS2, CDCA3, SORBS2, NPM1, PSRC1, CDC45, CDK1, BCHE, PLK1, DLGAP5, LTF, COL6A1, SPC25, CDC5L, PBK, PHGDH,
DLK1, SERINC5, RAD51, HMGB2, FST
